# loxapine-5293

Organism: Homo sapiens
Source: Harmonizome dataset CMAP Signatures of Differentially Expressed Genes for Small Molecules
Set type: small molecule perturbation
Association: gene-small molecule associations by differential expression of gene following small molecule perturbation
Measurement: gene expression by microarray

Increased expression (99):
ESR1, ST3GAL5, ITCH, EPHA2, SRCAP, TAP1, MED28, LYST, GPATCH3, PIGC, SH3BP2, INO80D, BMP4, VAC14, AGFG1, CDK17, ADTRP, CDADC1, FSCN1, KRT17, ATF3, PLEKHF1, LSM4, MC1R, C14orf132,
CDC25C, JUN, SLC26A2, CD44, ZNF510, ID2, MAFF, KCNG1, TNFRSF10B, ERN2, NFX1, KCTD20, BMP7, NCOA2, LIN7A, EXOC7, PRSS22, GSK3A, PLCH1, VEGFA, PLA2G4C, SLC7A11, TTLL3, DNAJB9, CCDC88C,
TICAM1, APP, SNAP23, RNF2, DUSP4, GOSR2, OSBPL2, TXNIP, RNF19B, KLF7, KLF10, DNAJB12, BCOR, DDIT4, CBX8, DDIT3, HNF1B, ACOX3, RAD23B, SIRT3, ZNF750, KMT5A, FEM1B, TNFAIP3, PICALM,
TUBGCP2, PTPN21, IRF2BP1, PLD3, USP34, CHAC1, C1QTNF3, MAPRE3, ZFP36L1, CACYBP, GSDMB, SIN3B, ST6GALNAC4, BRF2, SUGP1, PADI1, RAB3A, DNAJB4, ICAM1, MXD3, VAMP2, PLCB3, DLX2, TCP11L1

Decreased expression (97):
- WDR18 (WD repeat domain 18)
- CCNE1 (cyclin E1)
- TUBG2 (tubulin gamma 2)
- TEX2 (testis expressed 2)
- SLC46A3 (solute carrier family 46 member 3)
- ZNF652 (zinc finger protein 652)
- OR7E47P (olfactory receptor family 7 subfamily E member 47 pseudogene)
- TRMU (tRNA mitochondrial 2-thiouridylase)
- SOX12 (SRY-box transcription factor 12)
- RHBDF2 (rhomboid 5 homolog 2)
- MLYCD (malonyl-CoA decarboxylase)
- CHD8 (chromodomain helicase DNA binding protein 8)
- ZNF768 (zinc finger protein 768)
- YJU2 (YJU2 splicing factor homolog)
- LAMA3 (laminin subunit alpha 3)
- MED15 (mediator complex subunit 15)
- GRWD1 (glutamate rich WD repeat containing 1)
- GUCY1B2 (guanylate cyclase 1 soluble subunit beta 2 (pseudogene))
- ALKBH4 (alkB homolog 4, lysine demethylase)
- ABHD18 (abhydrolase domain containing 18)
- SLC6A14 (solute carrier family 6 member 14)
- UBQLN4 (ubiquilin 4)
- ACVR2A (activin A receptor type 2A)
- KDM5C (lysine demethylase 5C)
- ST3GAL1 (ST3 beta-galactoside alpha-2,3-sialyltransferase 1)
- RNF31 (ring finger protein 31)
- PROSER1 (proline and serine rich 1)
- CHST10 (carbohydrate sulfotransferase 10)
- TESK2 (testis associated actin remodelling kinase 2)
- GNL3LP1 (G protein nucleolar 3 like pseudogene 1)
- WDR76 (WD repeat domain 76)
- FLRT3 (fibronectin leucine rich transmembrane protein 3)
- ACVR2B (activin A receptor type 2B)
- APOD (apolipoprotein D)
- GMEB1 (glucocorticoid modulatory element binding protein 1)
- CASZ1 (castor zinc finger 1)
- PPP1R3C (protein phosphatase 1 regulatory subunit 3C)
- HP1BP3 (heterochromatin protein 1 binding protein 3)
- PLEK2 (pleckstrin 2)
- PLA2G15 (phospholipase A2 group XV)
- FBRS (fibrosin)
- IPO13 (importin 13)
- STX5 (syntaxin 5)
- CGREF1 (cell growth regulator with EF-hand domain 1)
- B4GALT2 (beta-1,4-galactosyltransferase 2)
- FAM53B (family with sequence similarity 53 member B)
- KAT2A (lysine acetyltransferase 2A)
- TAF5L (TATA-box binding protein associated factor 5 like)
- FAM86C1P (family with sequence similarity 86 member C1, pseudogene)
- MRM1 (mitochondrial rRNA methyltransferase 1)
- LRCH1 (leucine rich repeats and calponin homology domain containing 1)
- GINS4 (GINS complex subunit 4)
- BCORL1 (BCL6 corepressor like 1)
- TCTN1 (tectonic family member 1)
- CLSPN (claspin)
- TUBGCP5 (tubulin gamma complex component 5)
- SLC35C1 (solute carrier family 35 member C1)
- H1-3 (H1.3 linker histone, cluster member)
- SUZ12P1 (SUZ12 pseudogene 1)
- FAM111A (FAM111 trypsin like peptidase A)
- BMAL2 (basic helix-loop-helix ARNT like 2)
- CALCOCO1 (calcium binding and coiled-coil domain 1)
- LY6D (lymphocyte antigen 6 family member D)
- EVPL (envoplakin)
- KRI1 (KRI1 homolog)
- CEP131 (centrosomal protein 131)
- MFSD11 (major facilitator superfamily domain containing 11)
- TIMM50 (translocase of inner mitochondrial membrane 50)
- MBTD1 (mbt domain containing 1)
- NES (nestin)
- USP20 (ubiquitin specific peptidase 20)
- NDRG1 (N-myc downstream regulated 1)
- ALPK1 (alpha kinase 1)
- PCBP4 (poly(rC) binding protein 4)
- CDK3 (cyclin dependent kinase 3)
- ANKFY1 (ankyrin repeat and FYVE domain containing 1)
- DEAF1 (DEAF1 transcription factor)
- TESK1 (testis associated actin remodelling kinase 1)
- ENTPD5 (ectonucleoside triphosphate diphosphohydrolase 5)
- TMEM183A (transmembrane protein 183A)
- LOC390998
- OGFRL1 (opioid growth factor receptor like 1)
- GMIP (GEM interacting protein)
- XPNPEP3 (X-prolyl aminopeptidase 3)
- ADAM15 (ADAM metallopeptidase domain 15)
- ARHGEF16 (Rho guanine nucleotide exchange factor 16)
- RANGRF (RAN guanine nucleotide release factor)
- ZNF611 (zinc finger protein 611)
- EYA2 (EYA transcriptional coactivator and phosphatase 2)
- TUBA3C (tubulin alpha 3c)
- CORO2A (coronin 2A)
- UNC119 (unc-119 lipid binding chaperone)
- HIRA (histone cell cycle regulator)
- MFSD12 (major facilitator superfamily domain containing 12)
- GUSBP3 (GUSB pseudogene 3)
- TOE1 (target of EGR1, exonuclease)
- CCNT1 (cyclin T1)
